acebutolol
Homo sapiens, DSigDB

Evidence: expression signature from Connectivity Map microarrays

Down in PC3 cells (2):
RAD23B, NPM3
